Gene set: Beta-Estradiol-250 uM in DMSO-Rat-Primary rat hepatocytes-1d
Species: Rattus norvegicus
Database: Enrichr library DrugMatrix
Set type: genes differentially expressed in rat or human cells and tissues after a compound
Resource: https://ntp.niehs.nih.gov/drugmatrix/

Up-regulated or higher (227):
Lamp1 Serpina3n Akr7a3 Lurap1l Eef1b2 Mrpl45 Cyp3a18 Ddx24 Rpsa L3mbtl2 Ccdc86 Adipor2 Secisbp2l Cdv3l1 Etf1 Cyp3a23-3a1 Emc3 Tfam Hectd1 Slc22a1 Serpina3c Fbxo7 Psmb3 Serpina3m Csde1
Psme2 Ahcy Cox17 Clcc1 Mrto4 Ppp3ca Hnrnpf Vtn Map3k12 Slc40a1 Rpl10a Pon1 Cisd1 Anp32a Gadd45a Ube2g2 Srrm2 Dnajc3 Slc3a2 Pelo Gsta2 Abi1 Atf3 Timm13 Copb2
Cnot8 Rpl6 Adprs Ugp2 Lcn2 Hspa8 Sod2 Man2a1 Abcc2 Usp5 Psmc1 Tmed7 Atp2b1 Wdr12 Dnajb9 Fabp1 Abcc1 Ppa1 Chmp5 Comt Ddi2 Pcbp1 Acaa1b Slc4a4 Golga7
Farsb Mterf4 Cyp2a2 Ostf1 Phb2 Popdc2 Ssr2 Rab11a Rbis Rpp14 Gclm Tacr1 Hrg Cyp1a2 Psmd4 Gc Wfdc2 Rnf10 Cyp2c6 Psmb7 Dnase2b Apcs Rpl12 Skap2 Slc16a3
Dus1l Creg1 Dgat2 Osgin1 Eef2 Fam162a Akr1b15 Mpp1 Pacc1 Eif2s1 HSD3B Uap1l1 Rnh1 Vegfa Psme4 Pgk1 Stip1 Srxn1 Ptgr1 Churc1 Ptpn21 Ccng1 Rbm25l1 Vdac3 Gstt3
Mrpl9 Hmga2 Npm1 Cxxc5 Rufy1 Atp6v0b Gsr Acaa2 Lamp2 Sars1 Ube2b Ero1a Hmox1 Txn1 G0s2 Sdcbp Tsku Acy1 Pabir1 Rbm3 Plpp3 Psmd5 Cyp2e1 Trim27 Slc17a5
Egln1 Pigr Hspb8 Agt Psma4 Slc35f5 Ran Tcp1 Rpl23 Srsf11 Arl6ip5 C9 Slc6a18 Ldhal1 Adora1 Gdi2 Oser1 Psma5 Gspt1 Cops6 Fam111a Wbp2 Tnpo3 Mrpl43 Gda
Anapc11 Gsta3 Nsa2 Srd5a1 Brd2 Ube2e2 Apoa2 Hspa5 Ybx1 Psmb10 Nsun2 G6pd Nqo1 RGD1563521 Gclc Wsb2 Tmem176a Tmem256 Adh1c Srsf5 Fam32a P4hb Tardbp Rps6 Mgat3
Nlgn2 Pgrmc1 Zwint Apoc1 Cxcl11 Utp3 Selenbp1 Klf6 Nop53 Eif5 Eif3a Rab5if Tubb5 Wbp1l Dynll2 Canx Glod5 Acadm Ugdh C13h1orf115 Hp Afg3l2 Mif Cideb Xpo1
Plrg1 Ndufb10

Down-regulated or lower (373):
Nradd Cdipt Atp5mc2 Erp29 Sub1 Reep6 Anxa5 Tmbim6 Psmb9 Dynll1 Ndufa5 Rnpep Apoe Dis3l Ube2j2 Slc25a3 Spp2 Cnn2 Sorbs1 Acta2 Gstp1 Mrpl17 Btf3 Cox7a2l S100a16
UGT1A6 Azgp1 Pyroxd2 Pnp Slc31a2 Tmem9b Rps15 Rps8 Arhgef7 Dpp4 Baz1b Echdc2 Rab11fip5 Bsg Carhsp1 Fam120a RGD1565157 Mpc1 Sft2d2 Esam Ccl2 Arhgap21 Tagln2 Vsig10 Iftap
Rnf128 Cd63 Lmcd1 Srm Tmem98 Fam3a Psma6 Kdelr2 Cryab Tmod3 Marcksl1 Lsr Alb Kat2b Cox19 Fcgrt Arfrp1 Gstm1 Fat1 Fbxl5 Dync1i2 Pdlim1 Fnbp4 Ndel1 Pon2
Cuta Slc22a18 Lypla2 Kansl2 Pecr Fhl2 Cox5a C1h11orf58 Poglut1 Snrpel1 Cavin3 Snx3 Dync1li2 Crb3 Pgap6 Abhd17c Sod1 Smpd1 Sorbs2 Psmb2 Cycs Rps11 Eif4e2 Rhoc Slc35e3
Rrp7a C2 Vps29 Tjp1 Maob Tubb4b Anxa1 Rpl39 Pdlim5 Trak2 Slc39a4 Cdr2 Nme1 Lrrc42 Epcam Rps20 Sdhd Rheb Eif4g2 Upb1 Macroh2a1 Calm2 Ckap5 Rbbp7 Atp5pb
Alad Atp5po Palm2akap2 Pawr Apoa1 Rps5 Rps3a Psmd2 Selenoh Acta1 Tspan3 Ankrd13c Hprt1 Gpx2 Nptn Cd276 Tspan12 Sh3bgr Fads3 Rars2 Rbpms2 Nnt Agrn Ap2m1 Sec11c
Snrnp27 C4bpa Irak1 Wdr36 Clu Tle5 Cav1 Vmp1 Prdx4 Tagln Ubr7 Cdh17 Tuba1b Slc38a4 Gusb Urod Rbp1 Skic8 Ppp1cc Wdr1 Lyplal1 Nme2 Prkar1a Armc10 Macir
Eif4ebp1 Bzw1 Nme3 Crym Sms Cxcl16 Rin2 Atp5f1d Tm4sf4 Ctf1 Bag3 Daam1 Ninj1 Ugt2b15 Dpagt1 Fkbp1a Ndufs7 Fth1 Ddx39a Tars1 Ube2r2 Usp14 Pigu Rexo2 Ebpl
Rnase4 Prdx1 Vps25 Timm23 Rbpms Zfand6 Mfn1 Tes Rbm10 Dstn Myh9 Zfp36l1 Rras Orm1 Rraga Psmg1 Cib1 Urah A2m Dab2ip Pkp2 Tns1 Serpinb9 Ptprj Mrfap1
Mmp14 Psme1 Bri3 Cdh1 Hbs1l Gars1 Xpo7 Pitpnb Rras2 Itih3 Fez2 Adss2 Tmed10 Ttyh3 Stt3b Kcna2 Cyp2c22 G3bp2 Prkci Rbm8a Tgm2 Msrb1 Hexa Itpa Rnls
Pttg1ip LOC120101643 Ccn2 Rps17 Mtarc2 Pcolce Nudt21 Serpina10 Tmem147 Ilk Cfl1 Tmem222 Flna Psmc5 Cox6a2 Nek9 Uqcrc2 Mgmt Gpm6a Fbxw5 Plat Cnn1 Mrps33 Tsc22d1 Ldha
Laptm4b Selenow Rack1 Ndufa3 Gnb1 Mdh2 Ppp2r1b Tpt1 Arl2bp Tceal9 Grhpr Ndufb8 Mgst1 Ddx42 Ammecr1l Sncg Cxcl1 Bex3 LOC685548 Pfdn1 Plaat3 Yipf5 Hif1a Rpl29 Tnip1
Atp6v1f Ephx2 Nupr1 Pkig LOC100910973 C1qbp Gipc1 Myadm Rab11b Coq4 Sec11a Havcr1 Usp33 Naxe Hmgn1 Tmem254 Sptbn1 Dsp Cnn3 Mat2b Mtmr11 Tmem43 Nr0b2 Mrpl53 Tbca
Cd14 Itm2c Prdx2 Orai1 Psma2 Brox Kank1 Mbd3 Kmt5c Ca3 Ctsf Rps10 Vdac2 Rps19 Cpb2 Tmem128 Cdc42 Smad5 Nedd4 Bax Coa5 Nap1l4 Plpbp Tln1 Cacul1
Col4a1 Stmn1 Ddx50 Nipsnap1 Ndufb11 Cyb5a Sert1 Pgam1 Npc2 Cebpd Gbe1 Acads Fam98a Nfe2l2 Nedd8 Ctsl Papss2 Cr1l Aopep Pfdn5 Mfge8 Tmem50a Col4a5
